Organism: Homo sapiens
Source: Enrichr library LINCS L1000 Chem Pert
Set type: genes differentially expressed after treatment with a drug or compound
Resource: https://clue.io/

Up-regulated or higher (60):
ACAT2, BCL11A, BLNK, CD36, CHGB, CHST1, CPE, CYP51A1, DHCR24, EBP, EGR1, ELOVL6, EMX2, ETS2, FADS1, FASN, FDFT1, FDPS, FRAT1, FRY, FTH1, FZD10, GPNMB, GRB7, H1-2,
HMGCR, HMOX1, HSPA6, ID2, IDI1, INSIG1, IRS2, KCNMA1, LDLR, LOC100505650, LSS, MAP3K5, MAP7, MSMO1, MTSS1, NR4A2, NSDHL, OSBPL10, PCSK1, PFKFB3, RCAN2, SATB1, SCD, SCGB2A1, SIK1,
SPP1, SQLE, SQSTM1, TENT5A, TMEM97, TXNIP, USP6NL, VAT1, VNN1, YBX3

Down-regulated or lower (74):
ABCE1, ALDH1A3, ANPEP, ANXA3, ARHGDIB, BAG2, BIRC3, BTG3, CBR3, CCDC86, CCL2, CCL8, CCR7, CD58, CDH3, CFLAR, CXCL8, CYTH1, DCT, DHRS2, DKK1, DLC1, EDN1, EGF, EIF5A,
F3, FERMT2, FKBP11, FKBP14, GBP1, GLS, GPX7, HERC6, HOPX, IARS2, ICAM1, ICAM2, IGFBP3, IL6ST, LAMC1, LOX, LTF, MAGEA6, MAPK13, MLANA, MOK, MT1E, MT1M, MYBPC1, NEK7,
NFKBIA, P3H2, PDGFC, PLAAT4, PLBD1, PLOD2, PYCR1, RASGRP1, RBMS1, RBP1, RPL27A, RPL38, RPS11, SERPINH1, SFRP1, SLC16A1, SLC26A3, SLC39A14, SMURF2, TFPI, TRAF1, TYRP1, UAP1, ZNHIT6

Gene set: LJP006 HA1E 24H-XMD11-85H-10
